Gene set: BRD-A07780951_-666_VCAP_6.0_h_10.0_um
Species: Homo sapiens
Database: Harmonizome dataset LINCS L1000 CMAP Signatures of Differentially Expressed Genes for Small Molecules
Set type: small molecule perturbation
Association: gene-small molecule associations by differential expression of gene following small molecule perturbation
Measurement: gene expression by L1000 assay

Increased expression (54):
- 1060P11.3
- AGT (angiotensinogen)
- AMD1 (adenosylmethionine decarboxylase 1)
- ASPN (asporin)
- ATR (ATR checkpoint kinase)
- AZGP1 (alpha-2-glycoprotein 1, zinc-binding)
- CEMIP2 (cell migration inducing hyaluronidase 2)
- DDX10 (DEAD-box helicase 10)
- DDX21 (DExD-box helicase 21)
- DIMT1 (DIM1 rRNA methyltransferase and ribosome maturation factor)
- DKC1 (dyskerin pseudouridine synthase 1)
- DPH2 (diphthamide biosynthesis 2)
- DUSP14 (dual specificity phosphatase 14)
- DUSP4 (dual specificity phosphatase 4)
- DUSP6 (dual specificity phosphatase 6)
- ENDOD1 (endonuclease domain containing 1)
- FABP5 (fatty acid binding protein 5)
- GLS (glutaminase)
- GNL3 (G protein nucleolar 3)
- GRWD1 (glutamate rich WD repeat containing 1)
- GSPT1 (G1 to S phase transition 1)
- GTPBP4 (GTP binding protein 4)
- HES1 (hes family bHLH transcription factor 1)
- HEY1 (hes related family bHLH transcription factor with YRPW motif 1)
- INPP1 (inositol polyphosphate-1-phosphatase)
- ITGA6 (integrin subunit alpha 6)
- IVNS1ABP (influenza virus NS1A binding protein)
- KLF4 (KLF transcription factor 4)
- LPL (lipoprotein lipase)
- MALT1 (MALT1 paracaspase)
- MAP2K3 (mitogen-activated protein kinase kinase 3)
- MAPKAPK2 (MAPK activated protein kinase 2)
- MCAM (melanoma cell adhesion molecule)
- NAMPT (nicotinamide phosphoribosyltransferase)
- NEBL (nebulette)
- NOLC1 (nucleolar and coiled-body phosphoprotein 1)
- NOP16 (NOP16 nucleolar protein)
- NUP98 (nucleoporin 98 and 96 precursor)
- P2RX5 (purinergic receptor P2X 5)
- PMP22 (peripheral myelin protein 22)
- PNO1 (partner of NOB1 homolog)
- PNP (purine nucleoside phosphorylase)
- POSTN (periostin)
- PPIF (peptidylprolyl isomerase F)
- PPRC1 (PPARG related coactivator 1)
- RPP40 (ribonuclease P/MRP subunit p40)
- RPS6KA1 (ribosomal protein S6 kinase A1)
- RRP1B (ribosomal RNA processing 1B)
- SCGB2A2 (secretoglobin family 2A member 2)
- SIK1 (salt inducible kinase 1)
- SLC39A14 (solute carrier family 39 member 14)
- SPARCL1 (SPARC like 1)
- SRPRB (SRP receptor subunit beta)
- TPM4 (tropomyosin 4)

Decreased expression (14):
ASPM, CD52, CNIH4, DPYSL3, FDFT1, HELLS, INSIG1, KIF14, MSLN, NDC80, RAB13, SC5D, SQLE, TTK
